Organism: Homo sapiens
Source: Enrichr library LINCS L1000 Chem Pert
Set type: genes differentially expressed after treatment with a drug or compound
Resource: https://clue.io/

Up-regulated or higher (83):
- ELOVL6 (ELOVL fatty acid elongase 6)
- CHPT1 (choline phosphotransferase 1)
- MARS1 (methionyl-tRNA synthetase 1)
- NUBP2 (NUBP iron-sulfur cluster assembly factor 2, cytosolic)
- CALY (calcyon neuron specific vesicular protein)
- KCNF1 (potassium voltage-gated channel modifier subfamily F member 1)
- CYP2A7P1 (cytochrome P450 family 2 subfamily A member 7 pseudogene 1)
- CEP76 (centrosomal protein 76)
- PRAF2 (PRA1 domain family member 2)
- MPRIP (myosin phosphatase Rho interacting protein)
- MLEC (malectin)
- TOX4 (TOX high mobility group box family member 4)
- KDM4A (lysine demethylase 4A)
- LRTM1 (leucine rich repeat transmembrane protein 1)
- NRXN2 (neurexin 2)
- IL5RA (interleukin 5 receptor subunit alpha)
- KCNN4 (potassium calcium-activated channel subfamily N member 4)
- RPA1 (replication protein A1)
- KHDRBS3 (KH RNA binding domain containing, signal transduction associated 3)
- GRK6 (G protein-coupled receptor kinase 6)
- HUNK (hormonally up-regulated Neu-associated kinase)
- CYP2E1 (cytochrome P450 family 2 subfamily E member 1)
- GJD2 (gap junction protein delta 2)
- BRD3OS (BRD3 opposite strand)
- ITPR1 (inositol 1,4,5-trisphosphate receptor type 1)
- UBR7 (ubiquitin protein ligase E3 component n-recognin 7)
- KLHL22 (kelch like family member 22)
- RFC5 (replication factor C subunit 5)
- ACTL7A (actin like 7A)
- IGHMBP2 (immunoglobulin mu DNA binding protein 2)
- RREB1 (ras responsive element binding protein 1)
- REEP4 (receptor accessory protein 4)
- WDR7 (WD repeat domain 7)
- PPIA (peptidylprolyl isomerase A)
- UGDH (UDP-glucose 6-dehydrogenase)
- MYCBP (MYC binding protein)
- IGFBP1 (insulin like growth factor binding protein 1)
- PRPF4 (pre-mRNA splicing tri-snRNP complex factor PRPF4)
- ETS1 (ETS proto-oncogene 1, transcription factor)
- USP15 (ubiquitin specific peptidase 15)
- ETF1 (eukaryotic translation termination factor 1)
- P2RY2 (purinergic receptor P2Y2)
- RAMP2 (receptor activity modifying protein 2)
- HAVCR1 (hepatitis A virus cellular receptor 1)
- LRFN4 (leucine rich repeat and fibronectin type III domain containing 4)
- DLGAP4 (DLG associated protein 4)
- ARHGEF12 (Rho guanine nucleotide exchange factor 12)
- SEC63 (SEC63 protein translocation regulator)
- NPM1 (nucleophosmin 1)
- HTR3A (5-hydroxytryptamine receptor 3A)
- PRX (periaxin)
- TAF4 (TATA-box binding protein associated factor 4)
- AP3S2 (adaptor related protein complex 3 subunit sigma 2)
- PPP3R1 (protein phosphatase 3 regulatory subunit B, alpha)
- CRIM1 (cysteine rich transmembrane BMP regulator 1)
- YME1L1 (YME1 like 1 ATPase)
- ZNF10 (zinc finger protein 10)
- KIF22 (kinesin family member 22)
- ITSN2 (intersectin 2)
- PRY (PTPN13 like Y-linked)
- NRG1 (neuregulin 1)
- ZKSCAN4 (zinc finger with KRAB and SCAN domains 4)
- PATJ (PATJ crumbs cell polarity complex component)
- COPS8 (COP9 signalosome subunit 8)
- WSB1 (WD repeat and SOCS box containing 1)
- NPEPL1 (aminopeptidase like 1)
- SYNRG (synergin gamma)
- KAT7 (lysine acetyltransferase 7)
- TBC1D1 (TBC1 domain family member 1)
- RPAIN (RPA interacting protein)
- BTF3P11 (basic transcription factor 3 pseudogene 11)
- ZBTB24 (zinc finger and BTB domain containing 24)
- COPS7B (COP9 signalosome subunit 7B)
- HMOX1 (heme oxygenase 1)
- PHKA1 (phosphorylase kinase regulatory subunit alpha 1)
- TCP11L1 (t-complex 11 like 1)
- PRG4 (proteoglycan 4)
- CACNA1I (calcium voltage-gated channel subunit alpha1 I)
- SERPINB13 (serpin family B member 13)
- TGM1 (transglutaminase 1)
- PCNA (proliferating cell nuclear antigen)
- RNMT (RNA guanine-7 methyltransferase)
- TGM2 (transglutaminase 2)

Down-regulated or lower (66):
- ADCY2 (adenylate cyclase 2)
- BCAT1 (branched chain amino acid transaminase 1)
- GFPT1 (glutamine--fructose-6-phosphate transaminase 1)
- CPS1-IT1 (CPS1 intronic transcript 1)
- BCR (BCR activator of RhoGEF and GTPase)
- DHRS2 (dehydrogenase/reductase 2)
- BCLAF1 (BCL2 associated transcription factor 1)
- NXT1 (nuclear transport factor 2 like export factor 1)
- HADHB (hydroxyacyl-CoA dehydrogenase trifunctional multienzyme complex subunit beta)
- GGA1 (golgi associated, gamma adaptin ear containing, ARF binding protein 1)
- APC2 (APC regulator of Wnt signaling pathway 2)
- HNRNPH2 (heterogeneous nuclear ribonucleoprotein H2)
- NMT1 (N-myristoyltransferase 1)
- ABCA5 (ATP binding cassette subfamily A member 5)
- ACO2 (aconitase 2)
- IGF2BP2 (insulin like growth factor 2 mRNA binding protein 2)
- CLDN18 (claudin 18)
- EDN2 (endothelin 2)
- AGO2 (argonaute RISC catalytic component 2)
- PSMD9 (proteasome 26S subunit, non-ATPase 9)
- DNAL4 (dynein axonemal light chain 4)
- PVRIG (PVR related immunoglobulin domain containing)
- EIF4A1 (eukaryotic translation initiation factor 4A1)
- CLDN7 (claudin 7)
- CRHR1 (corticotropin releasing hormone receptor 1)
- ARMC9 (armadillo repeat containing 9)
- ATP6AP2 (ATPase H+ transporting accessory protein 2)
- PUM2 (pumilio RNA binding family member 2)
- ADCY3 (adenylate cyclase 3)
- XBP1 (X-box binding protein 1)
- SNHG20 (small nucleolar RNA host gene 20)
- ATXN7L1 (ataxin 7 like 1)
- ARHGAP25 (Rho GTPase activating protein 25)
- CDV3 (CDV3 homolog)
- HRH3 (histamine receptor H3)
- AGAP2 (ArfGAP with GTPase domain, ankyrin repeat and PH domain 2)
- ZNF91 (zinc finger protein 91)
- PRB1 (proline rich protein BstNI subfamily 1)
- ANXA2P1 (annexin A2 pseudogene 1)
- COL8A1 (collagen type VIII alpha 1 chain)
- ME2 (malic enzyme 2)
- FN1 (fibronectin 1)
- NALF2 (NALCN channel auxiliary factor 2)
- CCDC186 (coiled-coil domain containing 186)
- TCEA2 (transcription elongation factor A2)
- AKR1C1 (aldo-keto reductase family 1 member C1)
- HHEX (hematopoietically expressed homeobox)
- DEPDC5 (DEP domain containing 5, GATOR1 subcomplex subunit)
- ZNF862 (zinc finger protein 862)
- CCR9 (C-C motif chemokine receptor 9)
- FKBP1A (FKBP prolyl isomerase 1A)
- DLK2 (delta like non-canonical Notch ligand 2)
- E2F4 (E2F transcription factor 4)
- ASMTL-AS1 (ASMTL antisense RNA 1)
- CPS1 (carbamoyl-phosphate synthase 1)
- CDH4 (cadherin 4)
- ILK (integrin linked kinase)
- CCL5 (C-C motif chemokine ligand 5)
- DENR (density regulated re-initiation and release factor)
- RMC1 (regulator of MON1-CCZ1)
- ATP6V1C1 (ATPase H+ transporting V1 subunit C1)
- C6orf62 (chromosome 6 open reading frame 62)
- COMMD4 (COMM domain containing 4)
- EHMT1 (euchromatic histone lysine methyltransferase 1)
- DPYSL3 (dihydropyrimidinase like 3)
- GNG11 (G protein subunit gamma 11)

Gene set: CPC002 HA1E 24H-sinensetin-10.0
